Organism: Homo sapiens
Source: Enrichr library RNAseq Automatic GEO Signatures Human
Set type: genes differentially expressed between conditions of a GEO RNA-seq study

Up-regulated or higher (250):
ABCA1, ABCG1, AC004556.1, ACTA1, ACTC1, ADA2, ADAM28, ADM, ADM2, AGAP7P, AHNAK2, AIFM1, AKAP12, AKNA, ALG13, ALPK2, AMH, AMOT, ANK2, ANKRD1, AP1S2, APOE, ARFGEF3, ARHGAP9, ARL4D,
ARMC9, ARSD, ATF3, ATF5, BCAN, BEX2, CABLES1, CAPN6, CARMIL2, CARS1, CCN2, CDH6, CDH8, CDK16, CDKN2A, CDKN2B, CEBPB, CH507-9B2.3, CH507-9B2.5, CHAC1, CHCHD10, CHCHD2, CLDN6, CLEC18A, CLSTN2,
CNTNAP2, COL4A5, COL4A6, COL8A1, CPA4, CRYAB, CSF1, CSRNP1, CTPS2, CXCL14, DAAM2, DCBLD1, DDIT3, DDR2, DDX11L2, DKK3, DNMBP, DUSP1, DUSP4, DUSP6, EFEMP1, EGFR, EGLN3, EIF2S3, ESAM,
ETS1, ETV5, EVA1A, EZR, FAM199X, FGF13, FLNB, FOSB, FOSL1, FOXC2, FST, FTH1, FTL, GADD45A, GARS1, GAS6, GASK1B, GDF15, GLB1, GPC3, GPC4, GPR143, GPR27, GPR50, GREM1,
GRIA1, GYG2, GYPC, HERPUD1, HEXA, HKDC1, HLA-E, HMOX1, HS3ST1, HS6ST2, HSPB8, IER3, IFFO2, IGF2R, IL4R, INHBE, INPP5D, ITPRIPL2, KANK1, KLF9, KLHDC7B, LAMC2, LAMP1, LAMP3, LAYN,
LCN9, LGMN, LIN28A, LRRN1, LYPD1, MAGEB17, MAPK8IP2, MARCHF4, MCTP1, MMP24, MORC4, MT1E, MT2A, MXRA5, MYADM, MYC, MYOF, NAP1L3, NBL1, NEDD9, NFE2L3, NIBAN1, NKX3-2, NLGN4X, NLRP2,
NOMO2, NPAS1, NQO1, NRP2, NUAK2, OCRL, PAMR1, PANX2, PAQR6, PCDH19, PCDHB16, PCDHGB6, PCK2, PCP4, PDGFB, PERP, PEX6, PFKP, PHLDA2, PHLDB3, PLAAT3, PLP1, PLPP2, PRAG1, PRDX4,
PRKX, PRNP, PRPS1, PRSS12, PRSS23, PRSS8, PTPRN, PUDP, RAB32, RAP2C, RBBP7, RENBP, RGS9, RP11-1415C14.4, RP11-166B2.1, RP11-291L22.9, RP11-848G14.5, RPS4X, RPS6KA2, S100A11, S100A16, SBSPON, SEL1L3, SERPINE1, SESN2,
SH3KBP1, SHROOM2, SLC16A2, SLC1A4, SLC1A5, SLC2A14, SLC6A9, SLC7A1, SLC7A11, SLC7A3, SLC7A5, SMAGP, SMS, SNTB1, SPATA18, SPATS2L, SPRY4, SQSTM1, STC2, STS, SYAP1, SYNJ2, SYTL1, TAP1, TBC1D3L,
TBL1X, TFPI2, TIMP3, TMEM121, TMEM132E, TMEM164, TMEM178B, TNC, TNFAIP2, TNFRSF10C, TNFRSF1A, TNFRSF21, TRIB3, TRIM71, TRIML2, TRPS1, TSC22D3, UBA1, UNC5B, UPP1, VAX1, WARS1, WLS, WNT3A, ZDHHC9

Down-regulated or lower (250):
TUBB4A RPS2P32 HK2 FER1L4 DRAXIN PWP2 REC8 ZNF300 WNT8B MSMO1 MT-ND4 HMGA2 KCNQ2 EPHA3 PGM5 ZNF714 LRRC3B PCDHB18P PCDHB5 FRZB ZC3HAV1L KIF15 NET1 DHCR24 ZNF736
RPS26 DNAJA4 LLNLR-285B5.1 TBC1D3C ZFY BARHL2 PCDHGA3 INPP5F NREP PAPPA2 PIMREG RIPK4 RCOR2 RSPO3 SACK1D LRRC61 BIRC5 ALDOC CSRP1 PCDHGA6 ZNF354C FAM50B ITIH5 LHX9 MTRNR2L1
CAT SHISA2 CYP51A1 RASA4 OPN3 TBL1Y QNG1 PDZRN4 SLFN13 FRG1BP RNF175 WFDC1 ARK2C DRC4 FREM1 BRINP1 GTF2H2C_2 TAGLN3 TBX2 ATP6V1C2 NCAM1 HMGCS1 NPHS1 PCDH17 ZNF280D
PNMA6B ZNG1A PLD6 DCHS2 MAGI2 CADPS ZNF528 EIF1AY TTYH1 HMGCR UNCX KIF20A DACH1 FAM181B PI4KAP1 ELN GNG2 LMNB1 C1orf21 CXCR4 ATP1B2 SLITRK5 DDX3Y THNSL2 PCSK5
TBC1D4 NOVA2 ZNF471 HES5 SOX21 IGLON5 POU3F3 ACAT2 SIM2 KDM5D CCDC152 RP11-248C1.3 POU3F2 CRYZ PTN SHISAL1 USP9Y UTY LGR4 RPS4Y1 FEZF2 COL9A1 A2M HES6 SYT11
GJA4 FDFT1 NFIA RIMKLA MKI67 ATP6V1G2-DDX39B TACR3 NLGN4Y APCDD1 LEFTY2 GPRIN3 FXYD6 PCDHB15 HSPA2 VAMP5 PCDH8 WNT7B ZBED10P MGAT4A STC1 OLIG3 ZNF385D AC011043.1 CRYGD ADD2
GAP43 NRXN3 DHCR7 SYT4 SOX1 MIR9-1HG PDGFRA NNAT FRG1CP SRY UBE2L6 QPCT PCDHGA7 NTRK2 RBFOX1 S100A6 PTPRO PFKFB4 FGFBP3 BTBD17 INSIG1 TBC1D3E TMSB4Y KCNJ6 TRIM4
MYH11 ANOS2P ZNF667 TXLNGY ERV3-1 AMPH CES1 RP11-564D11.3 NUSAP1 MAPK4 HSPA12B SLC35D3 PLA2G3 TRPM3 INSM1 CTSF NRARP CRABP1 TMCC3 DKK1 HYDIN2 POLR2J3 SLC30A8 TSPYL5 AC027612.6
SDR42E1 FBN3 PTTG1 EDNRB PCDH9 SLC17A8 ATP1A2 PUS7L MAST1 FAM24B ZNF829 TCEAL5 NLGN3 FIBCD1 ZNF850 MTRNR2L6 PLOD2 AC244489.1 DMBX1 EVX2 CHRNA6 SERPING1 BAALC LDHA FLG
KIRREL2 SPAG5 DASS-161H22.6 SCD BNIP3 PPFIA4 ATP1B1 CRYBG1 ELAVL3 CNIH2 FOXG1 GPD1 NEFM EOMES PRKY PSRC1 TINAGL1 KLHDC8A SQLE SLC38A11 ZNF229 PIWIL2 GATD3 DLL1 DBNDD1

Gene set: Comparative Hescs Ipscs-Derived Corneal GSE110872 1
Study: GSE110872
